Organism: Homo sapiens
Source: Enrichr library LINCS L1000 Chem Pert
Set type: genes differentially expressed after treatment with a drug or compound
Resource: https://clue.io/

Up-regulated or higher (81):
ADAM17, ADH5, AKR1B1, ANGPTL2, ANKRA2, APOE, ARHGAP11A, ARL4A, ART3, BHLHE40, BIK, BNIP3, CACNA1C, CCDC177, CD55, CDC40, CDKN2A, CFAP68, CHAC1, CHD8, CHPF2, CRADD, CRAT, CUL4B, CYLD,
CYP2A7, DDB2, DDX28, DIPK1A, ELAVL2, EMG1, ENC1, ENDOU, EPOR, ESR1, FAH, FAM149B1, FBXL6, FOXC2, GFUS, GNL3L, GYS1, H2BC21, H2BC8, HTR5A, IFNA14, INF2, ITGA4, ITIH4, KHDRBS3,
KIAA0319, KNG1, LOXL1, MIIP, MLN, MSX1, MTCL1, NFE2L2, NOSIP, NR1H2, PGAM1, PIGF, PKP3, PPP2R5D, PRPF18, PTPRC, PWP1, RELB, RTCB, SH3BP5, SLC27A3, STXBP1, TAF4, TBC1D9B, UBQLN2,
WBP1L, ZNF10, ZNF407, ZNF821, ZNF83, ZNF862

Down-regulated or lower (68):
AAK1, ABCA4, ABCC6, ABLIM1, ACVRL1, ADRA1A, ALMS1, APBA2, ARL6IP4, ATF7IP, ATP5MG, ATXN7L1, BLTP2, C14orf93, CAMSAP1, CASP10, CCL18, CCNB2, CD69, CD86, CDC14A, COPS8, CRB1, CUL9, DCUN1D4,
DDO, DDX23, DKC1, DNTTIP2, DPF2, DPP6, DSG2, DSP, EIF4B, ELK4, EPB41L1, FBXO11, FKBP4, FOXF1, GABRE, GABRP, GJB5, GM2A, GNAQ, HLA-DMB, HS3ST3A1, HUS1, IDE, IFNA2, IL16,
ITGA2B, ITGA8, JADE2, KCNA2, LPGAT1, LST1, NET1, NRAS, RBKS, RFX5, SGF29, SMNDC1, TADA3, USP14, UTP25, YJU2, YRDC, ZNF451

Gene set: CPC019 MCF7 6H-BRD-K77480336-10.0
